GAP43
Homo sapiens, Harmonizome dataset CM4AI KOLF21J CRISPRi Gene Perturbation Atlas

growth associated protein 43. The protein encoded by this gene has been termed a 'growth' or 'plasticity' protein because it is expressed at high levels in neuronal growth cones during development and axonal regeneration. This protein is considered a crucial component of an effective regenerative response in the nervous system. Alternatively spliced transcript variants encoding distinct isoforms have been found for this gene. [provided by RefSeq, Jul 2008] (NCBI Entrez Gene Database, 2596)

Set type: gene perturbation
Association: gene-gene perturbation associations by differential expression of gene A following perturbation of gene B
Measurement: gene expression by RNA-seq

Increased expression (246):
HEATR9, GPR22, FAM221B, NOTUM, TMEM72, RGPD4, CD69, RLN1, TTLL9, MROH6, DPPA3, TCP11, UCN3, UCP1, BSND, SPAM1, SPINK4, CYP2E1, TNFRSF6B, BTC, DNASE1L2, UPB1, SIRPB2, CXorf65, OR2AG2,
TMEM121, GNRHR, HBZ, CCDC87, BTBD19, EBI3, SPDEF, DSPP, MEIG1, R3HDML, SPINT4, ICAM2, CLNK, DNAH8, LEP, TLDC2, NAA11, CORO6, PTGS1, KLLN, CSNK2A3, GORASP1, SERTM1, SLC10A6, EPHB3,
STAP1, NR4A3, IL33, COLEC10, SLC71A1, OTOF, CLDN14, MYH6, VN1R1, SMLR1, ADRB1, PROC, RAB36, XKRX, TSPAN8, ABCA9, GGTA1, MYL11, CIMIP7, PRR20G, LOC124902436, GREP1, C20orf204, SPACDR, KASH5,
CBLIF, PLAAT2, CCDC198, CCN6, GATA6, CNTN5, ASIC3, LOC390937, RAET1E, MS4A6E, ZNF582, CISD2, TMEM212, ADCYAP1R1, SELPLG, PARP3, MAP3K7CL, USP29, EFHB, PCDHA3, ASIC4, OPN4, C6, TSPO2, LSP1,
RUNX3, SLC45A2, NPIPB9, AXDND1, BBS5, PTPRC, WDR87, MMP13, PLEKHS1, AKR1B15, BRDT, RFX4, PNP, RGS11, SUPT20HL2, LCT, SMIM17, KCNK3, DMRT1, CDHR5, DLX3, KRT17, LRRC36, CLIC5, SPHKAP,
GP1BB, EBF2, GSTA1, OTC, S100A14, C2CD4A, CHRNA1, BAHCC1, TEX12, SFRP1, MUC16, MUC19, KLK14, POU2AF1, PAGE4, ARG1, CRYBB2, TPPP3, F11, WFDC6, AMN, ITGAL, SAMD7, C16orf78, ALOXE3,
AGR2, TRPM5, NAT16, ITPKA, LCP2, APOL3, OTP, POU4F1, GFY, LAMB3, TRPM7, SULT1C3, PPP1R3D, PADI4, CFB, TTC36, SMPD3, PLA2G5, FOXP3, CACNA2D4, CLEC1A, POTEI, CALML6, PRND, ZNF479,
TMIGD3, CSF3R, NOBOX, ANKRD33, ALOX15B, MYH7B, SMYD1, CARD9, PLGLB2, PPEF2, PRTN3, MYL12A, RAI2, C8orf58, ATP6V0A4, CENPS, ZNF124, TCN2, TSPAN5, RAB15, IL15, NUDT21, PFDN6, SCGN, PIP5K1C,
TOPBP1, AGK, PHF8, MSH5, GOLGA8B, CD70, SLC35C1, HHIPL1, GET3, C2orf92, RAD23A, TMED4, USP39, SCN8A, SH3BGR, EPHB2, INIP, SMPD4, MXRA5, CYLD, ITIH5, PIAS1, NR1D2, CDKAL1, MORF4L2,
CERS1, NFIB, AKR1B1, HECW2, RRS1, TMEM62, AUP1, RTTN, RAP2B, SOCS1, TBC1D23, FAM78B, AGBL5, MYDGF, SDF2L1, EED, BASP1, GRSF1, FAM76B, NUDT7, SYNDIG1L

Decreased expression (132):
- TMEM204 (transmembrane protein 204)
- TP73 (tumor protein p73)
- PBX1 (PBX homeobox 1)
- ACMSD (aminocarboxymuconate semialdehyde decarboxylase)
- GLYCTK (glycerate kinase)
- SLC12A1 (solute carrier family 12 member 1)
- LENG9 (leukocyte receptor cluster member 9)
- ZFP3 (ZFP3 zinc finger protein)
- IFT43 (intraflagellar transport 43)
- RPS27A (ribosomal protein S27a)
- ADCY10 (adenylate cyclase 10)
- SKIC3 (SKI3 subunit of superkiller complex)
- CC2D2B (coiled-coil and C2 domain containing 2B)
- RSPH1 (radial spoke head component 1)
- HMX2 (H6 family homeobox 2)
- TPH1 (tryptophan hydroxylase 1)
- CEBPD (CCAAT enhancer binding protein delta)
- ACADL (acyl-CoA dehydrogenase long chain)
- FADS6 (fatty acid desaturase 6)
- PYGM (glycogen phosphorylase, muscle associated)
- CMPK2 (cytidine/uridine monophosphate kinase 2)
- MSANTD1 (Myb/SANT DNA binding domain containing 1)
- TICAM1 (TIR domain containing adaptor molecule 1)
- INSYN2B (inhibitory synaptic factor family member 2B)
- RASSF5 (Ras association domain family member 5)
- PTK6 (protein tyrosine kinase 6)
- CFAP119 (cilia and flagella associated protein 119)
- NIBAN3 (niban apoptosis regulator 3)
- PABPC1L2A (poly(A) binding protein cytoplasmic 1 like 2A)
- SLC22A25 (solute carrier family 22 member 25)
- TAS2R30 (taste 2 receptor member 30)
- EIF2AK4 (eukaryotic translation initiation factor 2 alpha kinase 4)
- ATG9B (autophagy related 9B)
- THRSP (thyroid hormone responsive)
- CD68 (CD68 molecule)
- FOXJ1 (forkhead box J1)
- SLC44A4 (solute carrier family 44 member 4)
- CRYGB (crystallin gamma B)
- OR9Q1 (olfactory receptor family 9 subfamily Q member 1)
- MRPL48 (mitochondrial ribosomal protein L48)
- HDDC2 (HD domain containing 2)
- NYX (nyctalopin)
- DNAJC10 (DnaJ heat shock protein family (Hsp40) member C10)
- CXCR5 (C-X-C motif chemokine receptor 5)
- LRRIQ3 (leucine rich repeats and IQ motif containing 3)
- FAM151A (family with sequence similarity 151 member A)
- ADAM8 (ADAM metallopeptidase domain 8)
- BTNL2 (butyrophilin like 2)
- GRK7 (G protein-coupled receptor kinase 7)
- LDLRAD2 (low density lipoprotein receptor class A domain containing 2)
- MZB1 (marginal zone B and B1 cell specific protein)
- REP15 (RAB15 effector protein)
- HCK (HCK proto-oncogene, Src family tyrosine kinase)
- ZEB1 (zinc finger E-box binding homeobox 1)
- RUSC2 (RUN and SH3 domain containing 2)
- SLC38A8 (solute carrier family 38 member 8)
- PRKCD (protein kinase C delta)
- SLC4A11 (solute carrier family 4 member 11)
- SATB2 (SATB homeobox 2)
- CFAP70 (cilia and flagella associated protein 70)
- CACNG6 (calcium voltage-gated channel auxiliary subunit gamma 6)
- REEP1 (receptor accessory protein 1)
- MITD1 (microtubule interacting and trafficking domain containing 1)
- VPS52 (VPS52 subunit of GARP complex)
- ZNF517 (zinc finger protein 517)
- TXNL4B (thioredoxin like 4B)
- IGLON5 (IgLON family member 5)
- NSD2 (nuclear receptor binding SET domain protein 2)
- FLRT1 (fibronectin leucine rich transmembrane protein 1)
- PKIG (cAMP-dependent protein kinase inhibitor gamma)
- DUSP18 (dual specificity phosphatase 18)
- NBAS (NBAS subunit of NRZ tethering complex)
- RBM17 (RNA binding motif protein 17)
- OXA1L (OXA1L mitochondrial inner membrane insertase)
- BLTP1 (bridge-like lipid transfer protein family member 1)
- LARP6 (La ribonucleoprotein 6, translational regulator)
- ABCG1 (ATP binding cassette subfamily G member 1)
- SLC35F2 (solute carrier family 35 member F2)
- ACAT2 (acetyl-CoA acetyltransferase 2)
- ZNF746 (zinc finger protein 746)
- USP51 (ubiquitin specific peptidase 51)
- SEPTIN5 (septin 5)
- PWWP3B (PWWP domain containing 3B)
- UFSP1 (UFM1 specific peptidase 1)
- PIH1D2 (PIH1 domain containing 2)
- HYAL1 (hyaluronidase 1)
- ZNF639 (zinc finger protein 639)
- CAVIN1 (caveolae associated protein 1)
- PTPN6 (protein tyrosine phosphatase non-receptor type 6)
- EPHX2 (epoxide hydrolase 2)
- NUDT1 (nudix hydrolase 1)
- LRATD2 (LRAT domain containing 2)
- TAF5L (TATA-box binding protein associated factor 5 like)
- DALRD3 (DALR anticodon binding domain containing 3)
- AP3S1 (adaptor related protein complex 3 subunit sigma 1)
- POU2F2 (POU class 2 homeobox 2)
- RAB3IP (RAB3A interacting protein)
- HYAL3 (hyaluronidase 3)
- GAP43 (growth associated protein 43)
- PKD1L2 (polycystin 1 like 2 (gene/pseudogene))
- SLC25A29 (solute carrier family 25 member 29)
- RFX3 (regulatory factor X3)
- ACTL6B (actin like 6B)
- DDX3X (DEAD-box helicase 3 X-linked)
- SEC61A1 (SEC61 translocon subunit alpha 1)
- NASP (nuclear autoantigenic sperm protein)
- ARC (activity regulated cytoskeleton associated protein)
- CIART (circadian associated repressor of transcription)
- LRRTM1 (leucine rich repeat transmembrane neuronal 1)
- GRIN2C (glutamate ionotropic receptor NMDA type subunit 2C)
- KIF3A (kinesin family member 3A)
- NOL4 (nucleolar protein 4)
- RPS6 (ribosomal protein S6)
- ADHFE1 (alcohol dehydrogenase iron containing 1)
- CFAP57 (cilia and flagella associated protein 57)
- RANBP10 (RAN binding protein 10)
- SEC63 (SEC63 protein translocation regulator)
- SNW1 (SNW domain containing 1)
- ZBTB24 (zinc finger and BTB domain containing 24)
- TMEM131 (transmembrane protein 131)
- HARS1 (histidyl-tRNA synthetase 1)
- INPP5B (inositol polyphosphate-5-phosphatase B)
- GRM1 (glutamate metabotropic receptor 1)
- DGKQ (diacylglycerol kinase theta)
- EIF4E3 (eukaryotic translation initiation factor 4E family member 3)
- RUVBL1 (RuvB like AAA ATPase 1)
- ROCK2 (Rho associated coiled-coil containing protein kinase 2)
- OXSM (3-oxoacyl-ACP synthase, mitochondrial)
- TMEM138 (transmembrane protein 138)
- IBTK (inhibitor of Bruton tyrosine kinase)
- PLRG1 (pleiotropic regulator 1)
- IFITM2 (interferon induced transmembrane protein 2)
